Set: ERBB2_knockdown_236_GSE8373
Species: Homo sapiens
Database: Enrichr library Kinase Perturbations from GEO
Study: GSE8373
Set type: genes differentially expressed after knockdown, knockout, mutation or overexpression of the named gene
Resource: http://www.ncbi.nlm.nih.gov/geo/

Up-regulated or higher (300):
ABHD2, ABTB1, ACACA, ACACB, ACAD11, ACRV1, ACTL7A, ADAMTS2, ADCY5, ADGRL4, ADK, AGGF1, ALG8, ALX4, ANGPTL4, ANKH, ANKIB1, ANKRD23, APLP2, ARHGDIA, ARID3A, ARL10, ATP13A1, ATP1B1, ATP5PD,
ATP8A2, ATP8B3, AZGP1, BACH2, BAG2, BCL2L11, BORCS6, C10orf71, C1orf159, C5orf22, CACNA2D3, CASKIN1, CAVIN1, CD300A, CD320, CD59, CD96, CDC42BPG, CDC42EP5, CEP350, CEP68, CETN3, CFTR, CHSY1, CISH,
CKLF, CKS2, CLN6, CLSTN2, CLYBL, COASY, COG1, COL3A1, COL5A2, CORO1C, CORO2B, CPNE3, CRHR2, CRYBG2, CS, CTPS1, CTSH, CTSK, CXXC1, CYFIP2, CYP17A1, CYP26B1, CYP27A1, DAB2, DDIT4,
DENND1A, DGAT1, DGKG, DMAP1, DMRTC2, DNASE1L3, DNMT3A, DYNLRB2, E2F1, EDAR, EDC3, EDF1, ELK4, ENDOD1, ENTR1, EPM2AIP1, ERLIN1, ERLIN2, EXOC6, EXOSC5, F12, FAP, FBH1, FCGR1A, FCHO1,
FETUB, FGF7, FHL1, FLYWCH2, GALNT4, GARNL3, GBA1, GDPD2, GEMIN7, GFOD2, GJB3, GLMN, GNG8, GNRH1, GPATCH2, GPATCH4, GSG1L, H6PD, HAS2, HDAC4, HDAC9, HINT1, HNRNPL, HSPB8, IGSF6,
ILRUN, INHBE, ITGA11, ITGA2B, ITLN1, IWS1, JAM3, KCNIP1, KCNIP2, KCTD10, KDELR2, KIF9, KIFC2, KLHL21, KRT18, KY, LRPAP1, LSM8, LTK, LUZP1, LY6G5B, MAPK8IP1, MAST2, MMAB, MMRN2,
MMUT, MON1A, MPG, MRPL3, MRPL36, MRPL43, MRPS12, MRPS24, MYH1, MYH14, MYH7, MYL3, MYO1F, MYOG, MYOZ3, NCBP2, NCKIPSD, NCOR1, NDUFB2, NECTIN3, NFATC2, NFX1, NOP53, NOTUM, NR1H4,
NRAS, NUP93, ODC1, OGDH, PAK1IP1, PAX1, PAX6, PBX3, PC, PCDH18, PCLAF, PCSK6, PDCD6, PDCD6IP, PDGFRL, PELP1, PIK3CG, PILRB, PIM1, PKN2, PLA2G10, PLCXD2, PLEKHA4, PLEKHA5, PLEKHH1,
POLA2, POLR2E, PPP1R1A, PRM3, PRND, PSMF1, PTBP2, PTCH1, PTDSS1, PTPRN, RAB10, RAB11FIP4, RAB2B, RAP1A, RAP1B, RASSF5, RB1, RBM39, REXO1, RFX1, RHOB, RNASEH2C, RPS6KB1, RRAGC, RSAD1,
RTN4RL1, RUNX3, S100B, SAMD4B, SCARA5, SCN3B, SCNM1, SDF2, SEC16A, SEC61B, SECISBP2, SFPQ, SFXN3, SGTB, SHE, SLAMF9, SLC16A6, SLC29A1, SLC39A3, SLCO2A1, SNX16, SNX19, SNX5, SOCS2, SPG7,
SPON2, SRPX2, ST7L, STMN1, STMN4, SULT4A1, SYK, SYNJ2BP, TAGLN3, TARDBP, TEDC1, TEX55, THAP12, TICAM2, TMEM106B, TMEM140, TMEM176B, TMEM270, TOP1, TOR3A, TRADD, TRAF3IP3, TREH, TSPYL5, TSR2,
TTLL12, TUBGCP3, TULP3, UBAP2, UBQLN3, UGCG, USP26, USP54, VAV1, VCAM1, VPS26B, WDR26, WDR54, WDR55, WDR82, WDSUB1, WTAP, YRDC, ZNF473, ZNF503, ZNF689, ZNF775, ZNF790, ZSCAN20, ZXDC

Down-regulated or lower (300):
ACADVL, ACTC1, ACTR2, ACYP2, ADAM33, ADGRA3, AKAP13, AKR1E2, ALKBH6, AMIGO3, ANAPC13, ANAPC5, ANGPTL6, ANKRD26, APOL6, ARHGAP10, ASNSD1, ASPRV1, ASXL2, ATP13A2, ATP2C2, ATP5PO, ATP6V0A1, ATP6V0A4, ATP6V0E1,
ATP6V1G2, AXL, B4GALT4, BANP, BCL2L1, BIN3, BMPR1B, BRCC3, BTF3, C11orf68, C16orf95, CACNA1E, CAPRIN1, CAPZB, CCNA1, CD109, CD151, CD164, CDC16, CDC42EP1, CDCA5, CDCA7L, CENPE, CHCHD7, CHGB,
CHMP7, CILK1, CMTM2, CMTM4, CNTD1, CNTN2, COPZ1, COX8A, CRABP2, CRACDL, CREG1, CRNKL1, CSTF3, CTRC, CTXN1, CXCL14, DCAKD, DCTN3, DEGS2, DENND2A, DIABLO, DLK1, DMWD, DNAAF19, DNAJB8,
DPYSL3, DRC5, DRC8, DUS1L, DUSP11, DUSP15, DUSP2, DYRK1B, ECT2, EDEM1, EEF2, EFCAB3, EFHD1, EHD1, EIF4G1, ELAVL3, ELOVL6, EPC1, ERCC2, ETV4, EXOSC8, FAHD2B, FAIM, FDX1, FGF1,
FHIT, FNDC5, FOXD1, FOXRED1, FYN, GADD45A, GALNT1, GAPDH, GCLM, GJA1, GNAQ, GOLT1B, GSTM5, H2AX, H3C4, HDHD2, HECA, HMG20B, HMX1, HOXA7, HOXD9, HPS6, HSDL1, HSPA1L, IAH1,
ICMT, IER3IP1, IER5L, IFT81, IGHMBP2, IL13, IL17RA, IL18, IMP4, IQCH, KCNAB2, KDELR1, KDR, KIF1C, KIF20A, KIF21A, KIF5C, KLC4, KLF9, KLHL22, KLHL32, KNDC1, L1CAM, LAMC3, LARP6,
LAT, LGALS1, LOC101928220, LRP2, LRRC40, LTBR, MAEA, MAOA, MAT1A, MCM6, MCPH1, MED22, MED4, MKNK2, MLF2, MLYCD, MMP3, MOAP1, MORN3, MPDU1, MPP1, MRAS, MRPL30, MRPL53, MRPS22,
MSH3, NASP, NEK6, NEO1, NKX2-6, NPEPPS, NR2C2, NUP155, NXN, PARD3, PFDN1, PGAM2, PHB2, PHC3, PIERCE1, PKP4, PLOD1, POLI, POSTN, PPP2R5E, PRAG1, PRKCSH, PSMD11, PSPC1, PSPH,
PTGER1, PTGES3, PWWP2A, RAB17, RAB5IF, RAB7A, RABGGTB, RAD23B, RASGRP3, RBM18, REM1, REV1, RIBC2, RNASET2, RNF215, RNF41, RNMT, RPAIN, RPUSD2, RWDD4, SAMD4A, SEC13, SEC61G, SENP3, SEPTIN5,
SERPINA1, SERPINI1, SFRP1, SGPL1, SLC11A2, SLC12A4, SLC16A11, SLC17A1, SLC25A10, SLC25A46, SLC30A3, SLC31A1, SLC34A3, SLC45A3, SLC4A11, SNAI3, SNX25, SNX4, SOSTDC1, SOX6, SPINK5, SQOR, SRP72, SS18L1, SST,
STK38L, STPG3, STRBP, STT3B, STX6, STX8, SUCLG2, SUSD4, SYN1, TAF10, TAF8, TBC1D23, TEKT3, TEX101, TEX264, THAP4, THUMPD1, TLE3, TMED1, TMEM91, TNFRSF13B, TNFRSF18, TRAM1, TRIM11, TRIM24,
TRIM33, TSPO, TTC3, TTLL11, TTYH2, TUBA4A, TUBB6, TUBG2, TXNDC16, UBASH3A, UBE2L3, UPF2, VPS33A, WASHC5, WDFY3, WDR7, WFIKKN1, XTBD1, XYLT2, YKT6, YWHAG, ZC3H12B, ZDHHC17, ZFP36, ZPBP2
